Imp3 Regulated Gene Breast GSE107564 1
Homo sapiens, Enrichr library RNAseq Automatic GEO Signatures Human

Study: GSE107564
Set type: genes differentially expressed between conditions of a GEO RNA-seq study

Up-regulated or higher (250):
ZNF107, DYM, LMLN, TSLIG3A, PDIK1L, BCL11A, ATP5MC1, RPL10A, FBXO28, SLC2A1, IVNS1ABP, TMOD2, CBFB, SDF2L1, ZNF367, ISL1, CCNA2, RCHY1, CCDC144CP, RPS8, ANO8, ZNF101P2, ATP6V1A, CR848007.2, BTG2,
ARSG, CTNND2, SEPTIN7, SMG1P2, MTMR1, FAM234B, RSU1, COX10, MICB, CCNJ, AL358113.1, ABCC4, JMJD6, MYC, ANKRD20A1, TMEM131, CTD-2021K4.1, ITGA5, DNAH1, ZNF710, ZNF652, AIFM2, INTS10, CTC-559E9.6, TBX19,
CYBRD1, ARL5A, CAMKK1, PLD4, VWCE, BLTP3B, AHSA1, RPL10, BTN3A1, PIMREG, EEF1A1, WDR37, PUDP, NUP58, YES1P1, FABP5, MRPS27, TIAM1, CPT2, BCS1L, DGKH, HCG9P5, TGFBR3, MARK2, ARPC1A,
LSM12P1, UROS, TXNDC12, TMED5, CAPN2, MAPK6, LPCAT4, RPS10, PPEF2, HECTD3, PZP, PTK2, CCSAP, ZNF138, COX20P1, EN2, TIPARP, ZNF841, TAGLN2, SNAP23, TBC1D8, PRELID1, NHLRC3, KIF20A, SSH2,
CHD7, C5orf15, MXD4, BAK1, ACTG1P10, ROR1, TRAK2, TRMT6, PKP4, ZNF92, DEPTOR, DDX39BP2, ITPK1, DNAJB9, WSB2, A2M, MAP3K1, PCBP1, SMG1P6, RPL7A, TCTA, DOT1L, RPL23AP1, RPS20, LRRTM4,
NSMF, ACBD7, RPS21, GPI, NPIPB11, ZNF708, RPL32, MARS2, TENT4A, S100A10, ZNF420, PLCL2, PITPNM2, KIAA1549L, TINCR, HSPA12A, CCDC62, GOLM1, ZKSCAN8P1, PPP1R14C, MAP2K3, AC112229.1, DENND5A, RPSAP52, UBE2O,
RPS12, TEX15, SLC26A6, ABHD3, RPL27A, SLC35F1, RP4-777O23.3, CRY2, ATG16L1, TMEM177, PNP, CLTC, MT1E, AASS, MARCHF3, EEF1A1P12, RPLP0, C9orf72, RP1-130L23.1, COLGALT1, KPNA2, LONP2, RP11-18B3.2, OXA1L, RPS13,
PLOD3, MSTO1, SEPTIN3, AURKB, RP11-512M8.5, ZNF726, ENO1P1, TOR2A, VN1R83P, ADAM22, MED12L, CTD-2547E10.6, AGPAT4, GATA2, EEF2K, YOD1, ZFYVE9, GOLGA8IP, APBA1, CDKN3, ZNF254, GREB1L, RPL9P8, ONECUT2, SETP11,
GRIN2A, GTF2B, ABHD4, BMP2K, ZNF586, ZNF526, ZNF57, HSPA8, POLH, SMTN, U91328.2, TMEM117, NUDT5, SLC35F3, GLO1, DIP2C, HSD17B10, RPSA, SLC18B1, SOCS1, PPAT, MT1X, ZNF267, RPS3A, NDRG4,
PIK3R3, MANBA, ZNF704, CAMKMT, CEMIP, NUDT16L1, KCNT1, FAM135A, TMC4, TAF5, CAV2, PGM3, ZCCHC3, TRPV1, PPT1, B4GALT2, POLR3A, SRM, ECE2, TUSC2, KLF9, TCFL5, TMC7, PPID, DDAH1

Down-regulated or lower (250):
HSDL1, ELAC1, NRAS, FAM167A, IQGAP2, NTS, DKK1, C1RL, GAS1, AKAP3, PSG9, L1CAM, KREMEN1, CLSTN3, CAVIN1, KRT81, SLC7A11, JUND, SERPING1, RBP5, TRIM38, CUL7, RIGI, GPT2, NCAM2,
COL24A1, CLCA3P, SAMD9L, MMRN1, CCDC3, ABCA4, TNIP3, FSCN3, SPATC1, MAPK10, TMEM217, LRIF1, AGL, SNCA, SUDS3, FAM187A, SLCO4C1, BST2, CYP26B1, XKR6, SPP1, ZBTB38, SMARCA1, SOCS6, MAPK8IP2,
ZFP69, SGMS2, CFAP126, SH2D6, ZKSCAN2, CHRNA9, PTGES, PCDHB14, SMIM13, C1R, FGF2, PCDHB10, SPRED1, MAPK11, ZNF385B, IGF2, LRRC28, PCDHB8, CHAC1, SGCB, STMN3, SMIM10L1, HCN1, IFIT2, RASA1,
AREG, ZBED6, HNF4G, ESPNL, CTSH, CHCHD2, CCDC39, DUSP6, RIMS4, HYDIN, CASP4, EPHA3, ZMYND8, SERPINA3, NR4A2, LYRM2, VAMP3, RASSF8, GHDC, AZIN2, CXXC4, CD163L1, IGF2BP3, ERRFI1, ANXA3,
CHRM3, ITGA7, VCAM1, RCAN3, ENPP1, ZYX, CCDC102A, C22orf23, ARHGEF25, BAZ2A, B3GALT5, MAGED2, METTL9, H1-0, PHC2, ARHGEF16, AFAP1L2, SPAG17, PADI1, SCYL2, HPSE, NDNF, KCNMB4, PARP16, TRPM8,
PRUNE2, MAP1LC3B, SENP2, COL3A1, FBXO11, F10, ATF3, PTX3, NCOA2, S100A1, MEF2A, IGFBP5, PLEKHF1, MUC1, ZFP69B, WDR45B, PPP1R3B, RAB40A, APBB2, MYL12A, CACHD1, TRIM36, MYO6, BIRC5, USP22,
FBXO39, CACNG4, SLC27A3, PPP1R10, ABCB1, OSGIN2, MYO10, TAMALIN, ATF4, C1orf115, SCD, P4HTM, SYT1, AC096949.1, COL9A3, DIRAS1, UGCG, AC008522.1, HOMER1, INPP4B, STARD7, SOCS2, CD2AP, ZNF467, SCG2,
KRT75, CDC50A, ZNF24, ATXN7L3, PLAGL2, RCOR1, SLC6A9, AJUBA, CITED2, EPDR1, CAMSAP2, TUBE1, MEI4, IFI44L, PHLDA3, ULBP1, IFIT1, FGD4, DBNDD1, IFIT3, PRKAR1A, CLDN1, CTC-273B12.7, GCNT2, RP4-673D20.6,
PTPN11, KIRREL1, DNAJC22, NFIL3, COL4A5, C5orf24, HOXB3, PCDH17, KLF12, CMPK2, LIMA1, MYL9, NDUFAF4, RAB1B, FBN2, INHBE, ZNF658B, LURAP1L, STAT3, APC, GCOM1, SLC26A10P, QNG1, EGR1, LMTK1,
AGPAT2, FAM53C, IFI44, ZNF860, BMP5, KCNMB3, NME5, NUAK1, DCBLD1, LAMA1, ANKRD28, MYADML2, RP11-616M17.1, OASL, KDM4A, C1S, IL18, PRR29, THSD1, TMIE, SEZ6L2, H2AC6, OBSCN, RCAN1, KIF13B
